Gene list: CPC010 PC3 24H-wortmannin-10.0
Species: Homo sapiens
Database: Enrichr library LINCS L1000 Chem Pert
Set type: genes differentially expressed after treatment with a drug or compound
Resource: https://clue.io/

Up-regulated or higher (30):
- WFDC8 (WAP four-disulfide core domain 8)
- CD47 (CD47 molecule)
- NNT (nicotinamide nucleotide transhydrogenase)
- DKK3 (dickkopf Wnt signaling pathway inhibitor 3)
- G3BP2 (G3BP stress granule assembly factor 2)
- TAF1A (TATA-box binding protein associated factor, RNA polymerase I subunit A)
- CAPN6 (calpain 6)
- OXA1L (OXA1L mitochondrial inner membrane insertase)
- PRDM5 (PR/SET domain 5)
- ABI2 (abl interactor 2)
- AKIRIN2-AS1
- BEX4 (brain expressed X-linked 4)
- ATXN2L (ataxin 2 like)
- ELP4 (elongator acetyltransferase complex subunit 4)
- CLEC4A (C-type lectin domain family 4 member A)
- CRYZ (crystallin zeta)
- ZRSR2 (zinc finger CCCH-type, RNA binding motif and serine/arginine rich 2)
- SMAD3 (SMAD family member 3)
- APOBEC3A (apolipoprotein B mRNA editing enzyme catalytic subunit 3A)
- FRS2 (fibroblast growth factor receptor substrate 2)
- AP1S1 (adaptor related protein complex 1 subunit sigma 1)
- RAE1 (ribonucleic acid export 1)
- DUSP22 (dual specificity phosphatase 22)
- JPT2 (Jupiter microtubule associated homolog 2)
- GRM4 (glutamate metabotropic receptor 4)
- MARS1 (methionyl-tRNA synthetase 1)
- ACTL7A (actin like 7A)
- RAD50 (RAD50 double strand break repair protein)
- KDR (kinase insert domain receptor)
- CAPN10 (calpain 10)

Down-regulated or lower (39):
- ASS1 (argininosuccinate synthase 1)
- GDF2 (growth differentiation factor 2)
- DEGS1 (delta 4-desaturase, sphingolipid 1)
- FRAT1 (FRAT regulator of Wnt signaling pathway 1)
- HMGCS1 (3-hydroxy-3-methylglutaryl-CoA synthase 1)
- PSME2 (proteasome activator subunit 2)
- GABRG2 (gamma-aminobutyric acid type A receptor subunit gamma2)
- KXD1 (KxDL motif containing 1)
- ASB1 (ankyrin repeat and SOCS box containing 1)
- ARHGAP26 (Rho GTPase activating protein 26)
- JMJD6 (jumonji domain containing 6, arginine demethylase and lysine hydroxylase)
- LAGE3 (L antigen family member 3)
- APC2 (APC regulator of Wnt signaling pathway 2)
- ANKHD1 (ankyrin repeat and KH domain containing 1)
- OXCT1 (3-oxoacid CoA-transferase 1)
- BSPRY (B-box and SPRY domain containing)
- GRN (granulin precursor)
- GNB3 (G protein subunit beta 3)
- CELF2 (CUGBP Elav-like family member 2)
- ADCK2 (aarF domain containing kinase 2)
- WASF3 (WASP family member 3)
- GPLD1 (glycosylphosphatidylinositol specific phospholipase D1)
- ACTR5 (actin related protein 5)
- PTPRC (protein tyrosine phosphatase receptor type C)
- ADAM5 (ADAM metallopeptidase domain 5 (pseudogene))
- AMD1 (adenosylmethionine decarboxylase 1)
- DLX4 (distal-less homeobox 4)
- ATP6V1D (ATPase H+ transporting V1 subunit D)
- STAT5B (signal transducer and activator of transcription 5B)
- CPNE6 (copine 6)
- ASNS (asparagine synthetase (glutamine-hydrolyzing))
- BCKDHB (branched chain keto acid dehydrogenase E1 subunit beta)
- CDC16 (cell division cycle 16)
- GMIP (GEM interacting protein)
- H2BC5 (H2B clustered histone 5)
- BZW1 (basic leucine zipper and W2 domains 1)
- COL5A1 (collagen type V alpha 1 chain)
- PAFAH1B3 (platelet activating factor acetylhydrolase 1b catalytic subunit 3)
- AMZ2 (archaelysin family metallopeptidase 2)
